# K562 CLEVUDINE 10NM 24H

Organism: Homo sapiens
Source: Enrichr library Sciplex Drug Perturbation Signatures 2025
Set type: genes differentially expressed after treatment with a drug or compound
Resource: https://jaspar.elixir.no/

Up-regulated or higher (500):
ABCC1, ABCC4, ABI2, ABO, ACACA, ACBD6, ACLY, ACOD1, ACOT7, ACSL3, ACTN4, ACTR3, ACYP2, ADAMTSL4, ADAR, ADD1, ADGRV1, ADSS2, AEBP2, AFG2A, AGK, AHCYL2, AHI1, AKAP9, ALDH1A2,
ALG3, AMMECR1, ANGPT1, ANKMY2, ANKRD11, API5, APLP2, ARHGAP15, ARHGAP42, ARHGAP6, ARID2, ARIH1, ARIH2, ARTN, ATAD5, ATP11C, ATP6V1E1, ATRX, BABAM2, BAZ1B, BBX, BCLAF1, BMP1, BORCS5, BRCC3,
BSG, BTBD2, BTNL9, CA8, CALR, CAP1, CARD11, CATSPERB, CCDC138, CCDC88A, CCND3, CCT4, CCT5, CD84, CDC45, CDK19, CELF2, CENPF, CENPP, CEP162, CEP350, CFDP1, CHCHD3, CHD4, CHD9,
CHIC2, CHRNA5, CIRSR, CKB, CMAS, CMIP, CNIH1, CNST, COA1, COG5, COMMD1, COPA, COPG2, CORO1C, COX5B, COX6A1, CSDE1, CTCFL, CUL1, CUL4B, CYP20A1, DCP1A, DDX10, DDX6, DESI2,
DHX9, DIAPH1, DIP2B, DNAJA3, DSCAM, DYRK1A, ECSIT, EDC3, EGFL7, EHMT1, EIF2S2, EIF4E, EIF4G1, ELAVL1, ELL, EML4, ENPP3, ENSA, EPB41, EPB41L2, EPM2AIP1, EPS15, EPS15L1, ERC1, ERGIC2,
ERP29, ETNK1, EXOC6, EZH2, EZR, FAM117A, FAM133B, FAM171A1, FAM50A, FANCA, FANCI, FANCL, FARS2, FBL, FBXO11, FBXO28, FBXW7, FKBP14, FLNA, FRYL, FTL, FUS, GAB2, GALE, GALNT15,
GAPDH, GDA, GDI2, GMEB1, GMPR, GOLGA2, GOLM2, GORASP2, GPR107, GRB2, GRID2, GRIN2D, GSE1, GSPT1, GTF2IRD1, H2AC6, HACD3, HAUS2, HBE1, HBG1, HDAC7, HDLBP, HECTD1, HELZ, HERC1,
HNRNPD, HPS4, HSP90AA1, HSP90AB1, HSP90B1, HSPA4, HSPA5, HUWE1, IARS1, ICE1, IFT74, IGF2BP2, ILRUN, INTS1, ISG20L2, JUP, KAT6A, KCNK5, KDELR1, KDM1A, KIAA1191, KIF13B, KIF21A, KMT2A, KMT2C,
KRIT1, KRT18, LAMP1, LAPTM4B, LBR, LDLR, LGALS8, LMAN1, LMBR1, LOC112694756, LRP8, LRPPRC, MACO1, MAML2, MAN1A1, MAP1B, MAPK1, MAPK8, MAPK8IP3, MAPKAPK2, MBOAT7, MBTD1, MCM4, MCU, MDC1,
MEF2A, MFAP1, MFSD11, MFSD2B, MIB1, MICALL2, MIURF, MKI67, MMP17, MORC2, MORF4L1, MRPL1, MRPL37, MRTFB, MSMO1, MTCL2, MTDH, MTF2, MTHFD1, MTPN, MUSK, MYC, NAA15, NBAS, NCAM2,
NCAPD2, NCOA1, NDUFS2, NECTIN2, NEDD4L, NEK7, NFIA, NIBAN1, NIPBL, NIPSNAP2, NKTR, NMU, NSFL1C, NUCB2, NUDT3, NUP155, NUP58, NUP62, NUP98, OAZ1, ODF2, OLA1, OSBPL8, P3H1, P4HB,
PAFAH1B1, PAICS, PAN3, PARD3B, PCDH9, PCMT1, PCNT, PCSK7, PDE7A, PDIA3, PDIA4, PDIA6, PEX6, PGPEP1, PGRMC2, PHF14, PHIP, PHRF1, PIGL, PKIB, PKM, PLEKHA5, PLEKHA8, PMS2, POTEF,
PPARD, PPFIA1, PPIB, PPP1R21, PPP1R3A, PPP1R9B, PPP2R2A, PPP3CC, PRAME, PRDM2, PREPL, PREX1, PRKCB, PRPF40A, PRR16, PRRC2C, PSMD14, PTBP3, PTDSS1, PTGES2, PTGES3, PTMS, PTP4A2, PTP4A3, PTPN7,
QKI, QSER1, RAB27A, RAB31, RAB3GAP1, RABGAP1L, RACK1, RALY, RAPGEF1, RASSF3, RBM10, RBM15, RBM17, RBM22, REPS1, RHAG, RIOK3, RO60, RPL10A, RPL11, RPL32, RPL37A, RPL5, RPLP0, RPLP1,
RPLP2, RPRD1A, RPS11, RPS14, RPS18, RPS3, RPS4X, RPS6, RPS8, RRM1, RSL1D1, RUNX1, RUSC2, SAP30BP, SAPCD2, SCAF11, SCAF8, SCD, SDF2L1, SEC11A, SEC63, SELENOI, SERBP1, SERINC5, SESN1,
SET, SETD5, SFMBT2, SH2B3, SIL1, SLC25A13, SLC25A21, SLC27A1, SLC30A9, SLC35A4, SLC35F2, SLC39A14, SLC4A2, SMAD6, SMARCB1, SMARCC1, SMARCC2, SMCHD1, SMIM44, SMIM8, SMTN, SMYD2, SND1, SNRNP200, SNRPC,
SNTB2, SNW1, SNX29, SNX9, SPAG9, SPATS2, SPG7, SPIRE1, SPPL2A, SQSTM1, ST6GAL1, STAT5A, STIM1, STK24, STT3B, STXBP5, SUGP2, SUSD6, SYMPK, SYNGR2, SYNJ2, TAF3, TANGO6, TAOK3, TARS2,
TAX1BP1, TCF20, TCF3, TENM1, TENT4B, TES, TET1, TFR2, TIAM2, TK1, TM2D1, TM9SF2, TMC6, TMED10, TMED8, TMEM115, TMEM117, TMEM123, TMEM131, TMEM135, TMEM209, TMEM33, TMEM63B, TMF1, TNFAIP8,
TNPO3, TNRC6B, TOP1, TOP2A, TPM3, TPM4, TPR, TPX2, TRIM56, TRPC4AP, TTC21B, TTC27, TUBA1B, TUBB, TXNDC11, TXNDC12, TYW1B, UBE4A, UGGT1, URB1, USP14, USP48, UVRAG, VARS1, VPS41,
WASL, WDR5, WIPF2, WRN, WWOX, XPO4, XPO6, XRCC2, XRN1, XRRA1, YDJC, YIF1B, ZBTB35, ZBTB44, ZC3H13, ZEB2, ZKSCAN5, ZMYND8, ZNF106, ZNF207, ZNF282, ZNF398, ZNF451, ZNF611, ZNF638

Down-regulated or lower (499):
ADGRB3, NFAT5, VEZT, ASXL2, AGPS, STAU1, UBE2G2, ANAPC10, RELN, TAOK1, SPATA17, NT5C2, OTUD5, ANK1, SLC12A2, B3GALNT2, RTN4, PDXDC1, MPP2, MBNL1, EIF3A, B2M, SLC25A3, RAB40C, FHIT,
DST, EIF4G3, NDUFS4, PICALM, MAST4, LPIN2, PHKB, VWDE, SCFD1, HIBCH, AFF1, PLCL1, KHDRBS1, PFKFB4, AIG1, POGZ, SMARCA2, G3BP2, ATP2C1, RAD51B, FBXO42, WDR44, PTPRA, ATF7IP2, EIF2AK2,
RSF1, FGGY, GALNTL6, AOPEP, CCDC57, NABP1, EVL, PTTG1IP, STAT6, LUC7L, ATXN2, PTPN1, PUM2, SBNO1, NOSIP, LRSAM1, ELP4, NUP107, SSX2IP, LRRC8B, MAPK6, CNOT1, ATP2B1, PRKDC, CR1L,
AGAP6, MRPL48, IMMP1L, LMAN2L, ABL1, RSRC1, TANC2, HNRNPUL1, UBE2E1, TMCC1, KARS1, KSR1, RCL1, E2F3, HERC4, RBM6, PIN4, CCDC91, WARS2, ARL15, RAB12, HECTD4, CTDSPL2, BMPR2, R3HDM1,
FBXL20, ANKRD27, CWF19L2, SSBP2, TRIM24, GFPT1, ARHGAP12, SLC35D4, PARP4, PTPRJ, HP1BP3, SYNRG, RAB11FIP1, WDR33, HOMER1, NUP42, RPS6KC1, AP1G1, CRK, METTL15, SRSF4, NEB, TAF15, ZMYM2, RALGAPB,
ALKBH5, USP45, RBBP4, MCCC1, LRP12, RNF145, COMMD10, XIAP, MACC1, ZC3H18, POLR2J3, RSRP1, TACC1, SS18L1, RNF130, SRGN, H2BC15, HIRA, RAB18, SFSWAP, TNRC18, SACK1A, RUFY1, BMP2K, RANBP9,
SREK1, SON, BPTF, FAM13A, GATAD2B, SUMF1, RFX7, NUMB, CPED1, ZMYM4, HEATR1, MTHFD1L, SNX8, NMT1, PPA2, DLG1, MYO18B, MVD, MCM3AP, STK38, VPS37A, CERT1, PCM1, RPL22, MLLT10,
MTCH2, INVS, CUL2, MMS22L, EXOC2, HMGCL, ARF1, COMT, ANXA2, MSI2, CLIP1, PPM1D, LSM14A, DENND1A, PRR14L, ADD3, NUSAP1, PCED1B, ANO10, NUP54, EPC2, VPS13A, RNASE3, ITGB3BP, ATG5,
IGF2BP3, RPL37, TMEM164, GAK, CDIN1, ZMYM5, KIF5B, ZNF326, ELL2, USP15, RPS6KA3, KIF13A, RCC2, BICD2, AGFG1, PI4KA, ARHGAP21, ZNF148, S100PBP, PHACTR2, MAP3K20, SIK2, SCN9A, ZNRF3, CDK12,
KIFAP3, ZC3H12C, TGFB1, UIMC1, SFPQ, VPS13C, TET3, BNIP3L, TSLIG1, CHML, CALU, ASPH, GNB1, PAIP2, IMMP2L, CRY1, PCSK6, FOXJ3, RFX1, SLCO2B1, NCOA3, SCMH1, ARHGAP11A, SLC39A11, ZRANB2,
PEAK1, KANK2, RCOR1, GGA2, DYNC1H1, USP3, ZDHHC14, GALNT2, ATP1B3, VIM, YTHDF2, RMND5B, CENPC, SLC38A1, SUPT3H, CREBBP, USP25, CTBP2, PSMB1, GABRE, PSME4, NUFIP2, CSMD1, DCAF6, MACROD1,
NPLOC4, MYH9, PDE8A, SERF2, MOB3B, TCF25, PALS1, PHAF1, UBAC1, MPZ, AGPAT5, UPF3A, FAF1, FXYD5, COP1, UBE2K, DNAJC10, UFD1, NDC1, WSB1, SYK, CFAP251, SLTM, CAB39, LRRFIP1,
ATP11A, TSC22D2, SH3GL1, ABCA3, STAG2, NF1, G3BP1, UPF3B, KNL1, MYO1D, UBE4B, FTO, EFTUD2, DNAJA1, CUL5, MAPKAP1, RAB7A, TXNRD1, PTK2, RHCE, GPC5, BRAF, SF3A3, P4HA1, LAPTM5,
BCR, HNRNPC, RIPOR3, WAC, SLC25A23, DSTYK, GTF2E2, PAFAH1B2, GOLPH3, PUS7, JMJD1C, NUP93, PITPNB, DNAH8, TGFBR3, TOMM70, SORCS1, KDM3A, MINDY2, AP3B1, CAPN2, NUP214, TMEM87A, H3C4, ITCH,
RASA2, PRMT3, INPP4A, CLASP1, TFPI, RBM39, HDAC2, NAA25, SRRM2, IARS2, AGAP3, TNIK, CYB561, WWC2, ATL2, MDM4, ELOF1, STARD3, SLC16A1, DYNC2I1, SLC25A25, IREB2, PHACTR4, TMEM127, NDC80,
RERE, POM121, RLF, ATXN7L1, EIF3I, CCM2, RBM5, RBBP8, ATF7IP, LRCH3, RREB1, NAPEPLD, THOC2, PSMD5, KANSL1, INIP, AUP1, HADHB, RC3H2, AAK1, TTL, LRBA, ZZZ3, DDIT4, SLC20A2,
MAP3K14, ZSWIM5, PAPSS1, ZRANB3, CPT1A, USP34, MCM6, NFE2L2, LYRM7, SMYD3, LSG1, UBE2R2, LARS2, HSPG2, FNDC3A, ESYT2, PKN2, NSMCE2, YY1AP1, RPS16, RFWD3, PDE3B, PACSIN2, RBL1, KLHDC10,
IL6ST, UBE2D2, SPRED2, ADNP, ZNF586, GNAS, SEH1L, GRAMD1A, DNAJC11, UBA6, SLC2A3, HSPA9, NDUFAF6, CEP128, USP32, XPO1, IPO9, SSH2, MADD, COPB1, DDI2, CRLF3, IPO7, HCFC1, KPNB1,
SLC31A1, VMP1, TBC1D5, CEP85L, USP6NL, R3HDM2, LYN, ZBTB20, CDC42BPA, CDV3, SLC22A23, TRA2A, ECHDC1, SLC25A2, CDC14A, TESK2, PITPNM2, GPATCH8, DOCK11, KIF20B, CDC123, PHTF2, CDC27, SMC1A, RRP1B,
BID, MAGI3, EVI5, FSCN1, VPS13B, FANCC, ESRRB, PRKCSH, DDB2, EIF2B3, RAB1A, ERBIN, TFRC, RHOBTB3, PPIP5K2, AUH, CD58, KIAA1958, AGO4, PSPC1, ZCCHC14, LCORL, CRKL, DNAJC2
